# Drofenine

Organism: Homo sapiens
Source: Enrichr library LINCS L1000 Chem Pert Consensus Sigs
Set type: genes differentially expressed after treatment with a drug or compound
Resource: https://maayanlab.cloud/sigcom-lincs/#/Download

Up-regulated or higher (249):
ACTA1, ACTC1, ACTG2, ADAM19, ADAMTS1, ADGRL2, ADRB2, AGL, ALDH1A3, ALDH1B1, AMOTL2, ANXA2, AOX1, APOBEC3A, ASCC3, ASMTL, ATG3, ATP5F1D, AXL, BBOX1, BCAM, BHMT, BIK, BSG, CARD10,
CASP1, CAVIN1, CAVIN3, CCL5, CCN1, CCNA1, CCNB1, CCNE1, CCNF, CD19, CD8A, CD93, CDC42EP3, CDH6, CELSR1, CHST15, CNN1, CNN2, CNTNAP2, COL4A1, COTL1, CRABP2, CST7, CTNND1, CUL3,
CUTA, CX3CR1, CXCL9, DACH1, DALRD3, DBN1, DDX47, DDX60, DES, DIPK1A, DUSP6, EFHD1, EFHD2, EHD3, EIF5A, EPB41L3, ERCC6L, FANCL, FBN2, FCN1, FGFBP1, FGFR4, FGL2, FHOD3, FLT3,
FNBP1, FOLR1, FOSB, FOXF1, FST, FSTL1, GAL, GBP1, GDPD5, GIMAP6, GMPR, GNLY, GPX1, GZMB, GZMH, HBB, HBD, HDAC9, HERC5, HLF, HSPA12A, IFI6, IFIT1, IFIT3, IFITM1,
IFITM2, IFITM3, IGFBP6, IL1RN, INA, ISG15, ISL1, ITGA4, ITGA8, KANK1, KHDRBS3, KIAA0930, KIF2C, KLK3, KPNA2, KRT14, KRT19, KRT23, LAMP3, LCK, LGALS1, LGALS3BP, LMNB1, LPAR6, LUC7L3,
LYZ, MAL, MCAM, MEIS1, MEST, MICAL1, MME, MMP1, MMP10, MNDA, MSLN, MTCL1, MX1, MYBL1, MYL9, MYO1F, MYOF, NACC2, NANOG, NAV3, NCAPD3, NEFH, NKG7, NREP, NRG1,
NUP153, NXN, OLFML2A, OSBPL10, P2RX5, PCBP4, PCP4, PDLIM7, PI3, PIK3CD, PIP, PLAT, PLK2, PLS3, PLXNB2, PLXNC1, POSTN, PPL, PRF1, PRKCI, PRR15L, PRR5, PSRC1, PTGER4, PTK2,
PVALB, PXDN, RAB3B, RAP2B, RAPGEF5, RBFOX2, RCAN2, RCBTB2, REEP1, RGS5, RHOB, ROGDI, RPIA, RRM2, RRS1, RSAD2, RTN2, S100A7, S100A8, S100A9, SACS, SAMHD1, SCGB1D2, SCGB2A1, SCGB2A2,
SCO2, SDC1, SEMA3F, SERPINB2, SGK1, SH3BP4, SLC14A1, SLC17A1, SLC17A3, SLC4A1, SLC6A8, SMTN, SNCA, SORL1, SPEN, SPOCK1, SPRY2, SPRY4, ST6GAL1, ST6GALNAC5, STK10, STUB1, SUPV3L1, TACSTD2, TAGLN,
TARDBP, TFAP2A, TGM2, TMEM158, TNFSF10, TOP2A, TOR1A, TRHDE, TRIM29, TRIP10, TUBB3, TUBB4B, TYROBP, UFM1, URB2, VAMP1, VASP, VCAM1, VCL, WT1, XAF1, ZBED2, ZMYM2, ZYX

Down-regulated or lower (247):
ABCG1, ABHD4, ACBD3, ACO1, ACOT13, ACP5, ACYP2, ADAM28, ADGRG2, ADPRM, AGR2, AHCYL1, AKR1B10, AKR1C1, AKR1C3, ALDH1A1, ALDH2, ALOX5, ANO1, APOD, APPL2, AQP1, ARHGEF2, ARL4A, ARMCX3,
ARMCX6, ASCC1, ASL, ASNS, ASPH, ATF3, ATF4, ATP6V1F, ATP6V1G1, BAG2, BAG3, BET1, BEX1, BEX3, BIRC3, BTG1, CACYBP, CALU, CCL13, CD34, CD52, CD55, CDK2AP2, CDK4, CEBPB,
CEBPG, CFH, CGRRF1, CHCHD2, CHIC2, CIRBP, CLCN3, CNIH1, CNPY2, COL2A1, CPD, CPM, CRELD2, CRIP1, CRYAB, CSGALNACT1, CSTB, CTH, CTSK, CX3CL1, CXCL2, DAPK1, DDIT3, DDIT4, DECR1,
DMAC2L, DMTF1, DNAJB1, DNAJB6, DNAJB9, EAPP, EEF1AKMT3, EIF1B, EIF4EBP1, EIF5, EPS8, F13A1, FBP1, FCGBP, FDX1, FGB, FHL2, FKBP4, FOXD1, FOXG1, G6PD, GALNT12, GATAD1, GCNT3, GEM,
GLRX, GSTO1, GULP1, HDDC2, HERPUD1, HGSNAT, HLA-DMA, HLA-DMB, HSPA5, HSPA6, HSPB1, HSPE1, HTATIP2, ICA1, IL1R1, IRS2, ITM2A, KIF14, KLF9, KRCC1, LAMTOR3, LGALS8, LMO4, LOX, LRIF1,
LTF, LY96, LYRM2, MAGED1, MAGT1, MALL, MAOA, MAP1LC3B, MATN2, MDK, ME1, MIA, MLLT11, MPC1, MPC2, MRPL18, MRPS33, MSX1, MT1M, MUC5AC, MYC, MYO5C, MYRF, NDUFV2, NEK7,
NFKBIA, NMB, NQO1, NRBF2, NUPR1, OS9, P4HA2, PCK2, PDGFC, PDIA4, PDK4, PELI1, PER1, PHKA1, PHYH, PIGP, PIK3IP1, PIR, PLA2G4A, PLOD2, POLD4, POLR2K, PRKACB, PSAT1, PTX3,
RAD23B, RAD9A, RAMP1, RARRES1, RBP4, RETREG1, RGS2, RHEB, RNF13, RNFT1, RXYLT1, S100P, SAP30, SCCPDH, SCD, SCRG1, SCUBE2, SDF2L1, SDHB, SEC24D, SERPINA3, SERPINH1, SETD5, SLC19A2, SLC1A4,
SLC35B1, SLC35E3, SLC38A6, SLC3A2, SLC7A11, SNAPC1, SNX11, SPINK1, SSX1, STAMBP, STC2, STEAP1, SULT1A1, SYT1, TAGLN2, TCEAL9, TCN1, TENT5A, TESC, TFG, TGDS, TIMP4, TM2D1, TM4SF4, TMBIM1,
TMEM134, TMEM14B, TMEM243, TMEM59, TPD52L1, TRAM1, TRIB3, TSC22D1, TSC22D3, TSPAN13, TSPAN31, TXNIP, UAP1, UCHL1, UFD1, VAPB, VEGFA, WIF1, XBP1, YBX3, ZNF274, ZNF331
